Gene list: Isbufylline
Species: Homo sapiens
Database: Enrichr library LINCS L1000 Chem Pert Consensus Sigs
Set type: genes differentially expressed after treatment with a drug or compound
Resource: https://maayanlab.cloud/sigcom-lincs/#/Download

Up-regulated or higher (248):
A2M, ABAT, ABCC5, ACOX2, ACTR2, ADAM10, ADAMTS1, ADGRL2, ADI1, AFP, AGR2, AK4, AKAP12, AKR1B1, ALB, ALDH1A1, ALDH8A1, ANGPT1, ANP32A, ANP32E, ANXA2, AOX1, ARL6IP5, ARMCX2, ASAP1,
ATP10D, AZGP1, BCLAF1, BEX4, BHMT, C1RL, C3, CACNA1D, CALD1, CALR, CAMK2N1, CAPRIN2, CAVIN2, CCNF, CD59, CD9, CDC42EP3, CDH3, CDK1, CDKN2C, CEACAM1, CKAP4, COL8A1, CRYBG1, CSTA,
CTPS1, CTSS, CX3CR1, CXCL1, CXCL12, CXCL2, CXCL3, CXCL9, DHFR, DHRS2, DKK3, DLD, DMD, DNAJC9, DPYD, DSE, DUSP1, DZIP1, EFEMP1, EFNB2, EGR2, EHD3, EIF5A, ELP5, ENC1,
EXT1, F2RL1, FABP7, FAR2, FBLN5, FBN1, FBP1, FGL2, FHL1, FHOD3, FLI1, FLNA, FMO2, FN1, FOXG1, GABRP, GALNT14, GATM, GBE1, GBP1, GPM6B, GSDME, HAS2, HDGFL3, HELLS,
HHEX, HIPK3, HK2, HLA-DPA1, HLA-DQA1, HLF, HMGB2, HNRNPA3, ID3, IGFBP5, IGLL1, IL32, IPO5, ITGAE, ITPR1, IVNS1ABP, JUNB, KANK1, KAZN, KRT13, KRT14, KRT15, KRT5, L1CAM, LAP3,
LEPR, LGALS1, LIMCH1, LIPG, LMNB2, LRRC8B, LSM7, LTBP1, LTBP2, LTF, MAMLD1, MEF2C, MMP7, MSH6, MSRA, NAA15, NBPF10, NCAM1, NDRG1, NID1, NID2, NKX3-1, NOP16, NR2F1, NR3C1,
NRCAM, NRGN, NRP1, NUSAP1, OLFM1, OPN3, PBX3, PCP4, PDE4B, PDE8B, PEG3, PGAM1, PHB2, PIK3R1, PLBD1, PLCB1, PLEKHJ1, PLPP3, POLE3, POLR2I, PPFIA4, PPP1R3C, PRMT1, PRNP, PRPF4,
PSAT1, PTN, PTPRM, RAP2A, RARRES1, RBM3, RELN, RHOB, RHOBTB3, ROBO1, RPL10, RRM2, RTN1, S100A2, S100A8, SACS, SCML1, SELE, SETBP1, SHB, SLC14A1, SLC4A4, SMC1A, SMC2, SNAP25,
SNCA, SNRNP25, SNX7, SOD2, SORBS2, SOSTDC1, SOX9, SPIN1, SRGN, SRRM1, SRSF1, SRSF7, SSBP2, STAP2, STEAP3, STMN2, SUB1, SUV39H1, SYT1, TCAF1, TF, TFAM, TFPI, TFPI2, TGFBR2,
TGM2, TIA1, TIAM1, TIMM13, TMEM243, TMEM51, TMPO, TMX4, TNFAIP2, TOP2A, TPI1, TRA2B, UGGT2, USP7, VCAM1, VEGFC, WASL, WNT5A, WNT5B, YWHAH, ZFP36L1, ZNF22, ZWINT

Down-regulated or lower (243):
ABHD4 ACKR3 ACSL1 AEBP1 AHNAK2 ALDH5A1 ALG8 ALOX5 AMDHD2 ANGPTL2 ANXA1 APOD ASPN ATP6V1C1 BAG2 BAG6 BCAM C1QTNF3 CBR3 CD163 CD36 CD55 CD99 CDH17 CDKN1A
CDSN CEACAM6 CHN2 CHRNA3 CILP CLDN3 CLEC2B CLEC3B CLGN CLIC5 CLNS1A COL10A1 COL2A1 COL5A2 COL6A1 COL6A2 COMP COX7A2 COX7B CPA3 CPB1 CRABP2 CREM CRIP1 CRISPLD2
CSNK2A2 CTSK CTSV CXCL14 CYFIP2 CYP26B1 CYTIP DCLK1 DCN DDX3Y DHCR7 DNAJB2 DNAJB6 DSG1 E2F2 EAPP EGFL6 EIF1AY ENPP4 EPHB2 EPPK1 EPYC ESRP1 EVA1B EVI2A
FABP4 FAP FBLN1 FBLN2 FCGR3B FKBP9 FXYD3 GAA GAB2 GADD45A GALNS GEM GLA GPER1 GPNMB GPRC5A GPRC5B GREM1 HERC5 HOPX HSPB8 IARS2 IFI27 IFI35 IFI6
IFIT1 IFIT2 IFIT3 IGFBP2 IKZF1 IMPA2 INHBB IPO13 IRF7 ISG15 ISG20 ISYNA1 ITM2C JCHAIN KCNE4 KCNS3 KDM5D KIF20A KLK10 KLK11 KLK7 KRT8 LAMA3 LAPTM4B LGALS3BP
LMNA LRRC15 LRRFIP1 LSM5 LYPD1 MAB21L2 MAFG MAGEA3 MAGEA6 MAP7 MCOLN1 METRN MLC1 MMP11 MMP19 MSLN MT1M MT1X MTUS1 MX2 MYRF NAT1 NCOA2 NEU1 NFKBIE
NOTCH3 NR2F6 NUP85 NUTF2 OAS1 OAS2 OASL OLFML2B PAK1 PCK1 PCSK5 PDGFRL PFDN4 PHF1 PHLDA3 PIK3C2B PIK3IP1 PIR PLAAT3 PLEKHM1 PLPPR4 PPIF PRKACB PRKCH PSMA6
PSMD10 PSMD11 PSMD4 PTGES RAB21 RALB REC8 RELB RETREG2 RGCC RGS5 RHOF RNASE1 RPS27L RPS4Y1 RSAD2 RTP4 RUBCNL RUNX3 S100A12 SAR1B SDC3 SDCBP SERPINA1 SFRP4
SFTPB SLC19A2 SLC26A2 SLC30A1 SLC75A1 SOWAHC SP110 SPINK1 SPON1 SPON2 SPRR2B SQSTM1 SST STAB1 STIP1 STK10 TENT5A TESK1 THBS2 TM7SF2 TMEM94 TNFAIP6 TOB1 TP53BP2 TPD52
TPP1 TPSAB1 TPSB2 TRIM8 TSPAN3 TSPAN7 TUBB2A VAT1 WBP1L XPNPEP1 ZBTB10 ZBTB18 ZDHHC11 ZNF217 ZNF552 ZNF586 ZNF652 ZSCAN18
